Organism: Homo sapiens
Source: Enrichr library RNAseq Automatic GEO Signatures Human
Set type: genes differentially expressed between conditions of a GEO RNA-seq study

Up-regulated or higher (250):
STX12, MEX3D, DNAJC3, C1D, NGRN, SRPRA, TC2N, TRIM29, CALU, VMP1, PTCHD1, YBX1, JAM2, BIVM-ERCC5, KHNYN, ATG12, MST1R, CCND3, SBF1, ISOC1, CAPZA1, NSMF, RHBDF2, PSMG4, JARID2,
STMN1, CDK2AP1, PAQR7, GRIP1, CSPG5, PNRC2, EPB41L1, TMCC1, ERG28, ZNF229, MET, WDR1, TADA2B, ACVR1C, FGFBP1, ARL1, RNF157, RCHY1, DNMT3B, PRRC2C, MTRF1L, NEK3, MCFD2, ITPRID2, B4GALT1,
ROBO1, SEL1L, CDS1, ERCC5, TTL, SLC18A2, SLC31A1, MAPKAP1, ABCA3, NCEH1, SYNGR3, AP3S2, SCRN1, FGFR4, TSKU, SPIRE1, SDK1, GATC, TMEM43, PDIA4, KCMF1, CCNC, PTGES, MATCAP1, ADGRL1,
DYNLT3, AGPAT4, OPN3, ERAP1, MYORG, H1-10, PFDN4, PPP2R1B, GAS2L1, COL6A1, ZCCHC3, FBXL12, VAMP7, NRAS, NTN1, SHOX2, EHBP1L1, CEP170, AIDA, TMEM65, RAB3B, TRUB2, TM4SF1, CENPH, ZFTA,
TSEN15, PIP4K2A, SLC35D1, OTULINL, RTN1, FARP2, NKD1, ANKRD52, MAP6, TLR5, DDX18, PTPN14, ESYT2, RCC2, POFUT2, SLCO4A1, ELOA, FRG1, PLA2G15, COL5A1, EYA3, RILPL2, DDX10, ISY1-RAB43, PINK1,
VGLL4, TOR1B, PARVA, MAMDC2, MBTPS1, FXYD6, CHPF, SLC45A4, TAF9B, PTPN1, KLF2, MIEF1, PHYKPL, WWTR1, BOD1, PPP3CA, TTC13, CRK, PTPMT1, CIRBP, S1PR1, NUMB, SLC6A6, ITGA10, CNOT7,
STS, RFXAP, AAGAB, SMPD1, CYRIB, STARD10, RELL2, AMPD2, MC1R, OLFML2A, PCSK7, BLMH, PLS3, H3-3A, SBNO1, ARRDC3, CACNA2D2, KCTD14, REXO1, TAPT1, NBL1, HSD3B7, MARK3, ATMIN, PGM2L1,
ZCCHC2, PODXL2, TEX261, NKIRAS1, BANF1, CALB2, TAGLN, EEA1, TMEM178B, GARS1, ACVR1, PLPPR2, P3H4, DDIT4, TMEFF1, MSRB3, MEST, RBPJ, NRIP1, PGM1, GABBR1, PDCD6, PDIA3, PYGO2, NT5C2,
TGFB2, MSANTD3-TMEFF1, RTL5, FAM110C, P3H1, CORO7-PAM16, GRK5, H4C15, ZFAND3, WNT7A, SOCS5, CIT, LHFPL2, MCRS1, WSB1, LGALS7B, FAM168B, FAM217B, GOLT1B, RPTOR, NRBF2, MCL1, NTSR1, HIP1, C6orf120,
XXYLT1, SPCS3, PRR11, HMBOX1, LARP4, ARRB1, PLPP3, SMAP1, KCTD18, SEMA4C, NFATC2, ANK2, ANO1, PYGB, LNPEP, RP11-544O24.2, MED4, TMEM217, ASL, ATP1A3, NAB1, G3BP2, RTN4, SUSD1, SEC62

Down-regulated or lower (250):
AADAT, ABHD14A-ACY1, ABRACL, ABTB2, AC027682.1, AC090505.5, ACBD6, ACY3, ALG10B, ALS2, AMDHD2, ANKRD29, APOBEC3B, APOLD1, APPL1, ARL15, ARL8B, ARMC1, ARPIN, ASAH1, ATG2B, ATP6V1H, AVPI1, BAZ1B, BBS5,
BCHE, BLOC1S5, BLVRB, BNC2, BPHL, BRI3, C5orf24, CASP6, CC2D1B, CCDC121, CCDC138, CCDC150P1, CCDC169-SOHLH2, CCL28, CCNB3, CD8A, CDC50A, CEP41, CEP85, CFAP251, CFAP263, CFAP45, CH17-431G21.1, CH17-478G19.2, CLCN4,
CLCN7, CLN3, CMC1, CNOT10, COL4A2, CPOX, CPVL, CRACD, CSGALNACT2, CTSA, CYB5R5, DDHD2, DERA, DHFRP1, DVL2, DYNC2LI1, EFNA1, ENPP4, EPS8, ERI2, F3, FAM229B, FAM234B, FAM3C, FAM43A,
FBXO25, FBXO36, FLCN, FNIP1, FTL, GABPB2, GALE, GANC, GAS2L3, GKAP1, GLMP, GMCL1, GMFB, GNPDA1, GNS, GPN3, GPX4, GTF2H1, H2AZ1, HES1, HES4, HHAT, HMMR, HNF4G, HOXB7,
HPS1, HS1BP3, HSD17B14, HSDL1, HSF2BP, HSPBAP1, IFI16, IFIT5, IFT56, IGFBP6, IGSF23, KLHL12, KLHL22, KLHL24, LACTB2, LAMA3, LAPTM4A, LDHC, LRRC27, LRRC34, MCAM, MCTP1, MDK, MED15P9, MFSD1,
MGST2, MID1, MORN2, MRPL40, MTUS1, NAA40, NAXE, NEK2, NEMP1, NEU1, NLRC5, NPC2, NPHP1, ODAD2, OSGIN2, PAPOLA, PARN, PCDH20, PECR, PFKFB2, PGBD1, PGCKA1, PHYH, PIGZ, PIH1D2,
PKIG, PLAAT3, PLCG2, PLIN2, POC1B-GALNT4, POLH, PPFIA1, PPM1H, PRELID2, PTBP3, PTGR1, PXK, RAB29, RAB31, RAD50, RAD51AP1, RARA, RASSF3, RBL1, RBM47, RBM7, RBMS1, RHEBL1, RMI1, RNLS,
RP11-192H23.4, RP11-407N17.3, RPGRIP1L, RPL12P14, RRAGB, RRAGC, RRAGD, RUBCNL, SAMD9, SAP30, SAT2, SAV1, SDAD1P1, SHC2, SHOC1, SHQ1, SIRT2, SLC16A7, SLC25A11, SLC38A7, SLC45A3, SLF1, SMCHD1, SMG1P7, SMIM10,
SMIM29, SNX10, SNX8, SPA17, SPIN4, SPOPL, SQSTM1, SRD5A3, SRPX2, SSX2IP, STAMBPL1, STAT6, STK17B, STX3, SUMO1, SUN3, SYBU, TATDN3, TBC1D12, TBC1D31, TEX29, TFE3, TGFBR2, TIGD6, TM4SF19,
TMCO4, TMEM218, TMEM59L, TMEM71, TPP1, TRAPPC2L, TRMT1L, TXNDC16, UAP1L1, ULK2, VAT1, VEGFB, VEPH1, VOPP1, VPS26C, VPS36, WASHC2A, WASHC2C, WLS, ZBED8, ZBTB25, ZNF114, ZNF503, ZNF618, ZNF702P

Gene set: Sitfe3 8988T Pda Autophagy-Lysosome GSE62077 1
Study: GSE62077
